Organism: Homo sapiens
Source: Enrichr library L1000 Kinase and GPCR Perturbations
Set type: genes differentially expressed after knockdown, knockout, mutation or overexpression of the named gene
Resource: https://clue.io/

Up-regulated or higher (300):
ABO, ADAM18, ADI1, ADRA2C, AIPL1, AKAP4, ALDOB, ALG13, AP1S1, APEX2, APOO, ARHGEF2, ARSF, ASAH1, ASCL3, ASH1L, ATXN7L1, B9D2, BAG2, BCORL1, BEST1, BICRAL, BMP6, BPNT1, BTNL3,
CA5BP1, CAPN10, CARS1, CASP8, CBR1, CCAR2, CCDC70, CCDC85B, CCDC90B, CCNA1, CCNB1IP1, CCZ1, CDH20, CEACAM8, CEP164, CEP43, CER1, CGREF1, CHRM3, CIRSR, CLDN14, CNTN1, CRACDL, CRISP3, CRYZ,
CSF2RA, CSH2, CTAGE1, CYP20A1, CYTIP, DDX4, DDX49, DLGAP1, DNAJC12, DOCK6, DRD4, DTX2P1-UPK3BP1-PMS2P11, EIF3M, EMX1, EPB41L4A-DT, EPHB3, ETV2, EXOSC1, FAM86C1P, FCGR1A, FEZ2, FGF8, FHL3, FOSL2, FOXD2,
FOXD3, FSCN2, GABRA2, GALR2, GFOD1, GFRA2, GLRB, GNAI1, GNGT1, GPATCH8, GPKOW, GPR135, GPR68, GRIN2B, GSC2, GUCA1A, GUCY2F, H2AC18, H2AP, H4C7, HCG9, HCRTR1, HDLBP, HERPUD1, HEXA-AS1,
HNF4A, HOXA5, HOXA6, HOXB9, HOXD9, HPR, HR44, HRC, HS3ST3B1, HSD17B11, HSPA9, IBA57, IFNA2, IGSF9B, INSIG1, IRGC, IZUMO4, KCMF1, KCNH1, KCNH4, KCNJ9, KCNQ1DN, KCNQ4, KHDC4, KLHL35,
KNG1, KRAS, KRT17, LAMA1, LCN1, LCOR, LHX5, LOC100093698, LOC100130354, LOC100130741, LOC100131532, LOC100287483, LOC100507424, LOC220077, MAFK, MAK, MAML3, MARF1, MARK2, MASP2, MAU2, MCF2, MCOLN1, MED16, MEF2D,
MERTK, MGAT5, MGC2889, MIA, MMP1, MPIG6B, MRNIP, MRPL40, MTERF4, MYBPC2, MYRF, NCAM2, NOP14-AS1, NOP16, NOS1, NOTCH1, NOTCH3, NOVA2, NPRL3, NR3C1, NXPH3, OCEL1, OGDHL, OPA3, OPN1SW,
OR10J1, OR11A1, OR2F1, OXT, P2RX3, PABPC1, PACSIN3, PALM, PAQR6, PCDHA5, PCDHB17P, PCDHGA11, PDGFB, PDHX, PDXDC1, PEX16, PGK2, PHF21A, PLA2G1B, PLEKHG3, POM121L2, POU4F3, PPIAL4A, PPP1R13L, PPP2R5A,
PPY2P, PRDM9, PRKCD, PRKCG, PSORS1C1, PTEN, RAD21L1, RASA3, RASAL2, RASGRP2, RBM28, RBP4, RFX1, RGS1, RGS2, RNF113A, RPL23, RPS3A, RPS6, RREB1, RRP8, RS1, RTCA, RXRG, RXYLT1,
S100A4, S1PR5, SAFB, SAP30L, SARDH, SCNN1D, SETD5, SLC18A3, SLC24A2, SLC25A4, SLC26A1, SLC6A7, SLC7A4, SLPI, SMIM14, SMPD2, SNRNP27, SOX1, SP4, SPP1, SSTR5, ST8SIA2, STK10, STN1, SUSD6,
TAF1D, TAF7L, TBR1, TECTA, TEX12, THAP3, THAP4, THRA, TIAM2, TLE6, TMED1, TNFRSF14, TNXB, TOGARAM1, TOMM20, TPPP, TRABD, TRMT61A, TRPC5, TSPAN15, TSPYL1, TTBK2, TTLL7, UAP1, UBL4A,
UPF1, UQCRH, UROS, USP29, UTP14A, VPREB1, VPS11, VPS26A, VPS9D1, WDR25, WDR44, WRNIP1, XPNPEP3, XYLB, YIPF2, ZBTB14, ZBTB24, ZBTB7B, ZER1, ZMAT5, ZNF157, ZNF205-AS1, ZNF35, ZNF451, ZNF780B

Down-regulated or lower (300):
ABCD1, ACAT2, ACVRL1, ADAM20, ADGRA2, ADH5, ADPRH, ADRM1, AFF2, AGFG1, ALOX15B, AMELY, AMPD3, ANKRD26, ANKRD34C, AOX1, AP3B1, APOC4, ARID3B, ARMCX2, ASCL1, ASH2L, ASIC1, ATG10, B3GNT3,
BMP2K, BPY2, C8B, CADM4, CANT1, CCDC28B, CCDC30, CCDC87, CCL25, CCT2, CD3G, CD84, CDH8, CDR2, CEMIP2, CENPF, CENPO, CHD1L, CIC, CISD1, CNN2, CNOT2, COQ3, CPS1-IT1, CRYBB2P1,
CSE1L, CTNNAL1, CUL3, CXADR, CYP2B7P, DDHD2, DDR1-DT, DGCR8, DHX9, DLK2, DMC1, DOCK10, DRG1, E2F4, EFS, EIF4E, EIF4G1, EIF5, ELAC1, ELF4, EOGT, ERC2-IT1, ESD, F10, FAM186A,
FANCG, FBXO21, FBXO40, FEN1, FGF2, FGF5, FHL2, FLJ11710, FNDC4, FOXE3, FOXM1, FTSJ1, G6PC2, GABARAPL3, GABPA, GAPDH, GDF3, GINS1, GINS4, GNL1, GNL3LP1, GP1BB, GP6, GPR153, GSTM5,
GTF3C3, H2BC12, HACD1, HACD3, HDGFL3, HERC3, HGH1, HLA-DRB6, HNRNPA3, HOXA3, HTR1A, HTR1D, HYDIN, IFNA10, IFNA14, IFNA4, IGLL1, INPP5E, ISCA1, ITGB5, JPT2, KCNAB1, KCNAB3, KDM6B, KIF21B,
KIR2DS3, KIR3DS1, KLF11, KLHL18, KPNA2, KPNA5, KRT35, KRT76, KRT8P12, KRTAP4-7, L1CAM, LCMT2, LGI2, LIMD1, LINC00260, LOC100131510, LOC100506168, LOC51145, LOC647070, LRP5L, LRRC40, LRRC41, LRRFIP2, MAGEA12, MAGEB1,
MAP3K3, MAP4K5, MAP7D3, MCHR1, MCM3AP, MCM4, MCM5, ME2, MED24, MED6, MKS1, MORC3, MOSPD2, MPP3, MRPL58, MYEF2, N4BP2L2-IT2, NECTIN3, NEIL1, NF1, NIN, NIT2, NOX3, NPAT, NPFFR1,
NR2C1, NT5DC2, NUFIP1, NUP188, NUP205, NUP54, NUP85, OMD, OR1A1, P2RY4, P4HB, PCBP2, PCMT1, PFDN1, PHAF1, PLEKHA8P1, PLPBP, POU6F1, PPIL2, PPP1R14D, PPP1R16B, PPP2R5E, PREX2, PRKACG, PRKRA,
PRSS1, PRUNE1, PSMC2, PSMC4, PSMD11, PSME1, PTGS2, QRICH1, QSER1, RAC1, RBPJ, RFX3, RHOBTB2, RNF41, RNH1, RPL3, RPS29, RPS2P45, RPS6KA4, RPS6KA6, RRH, RRP1, RTCB, RTF2, SCUBE3,
SEMA3C, SENP2, SEPTIN8, SGCB, SHCBP1, SHMT2, SHPK, SIRPB1, SIRPG, SIT1, SLC13A1, SLC22A11, SLC22A2, SLC25A17, SLC25A38, SLC25A40, SLC39A6, SLC4A8, SLC9A5, SMARCAL1, SMARCB1, SMARCC2, SMARCD1, SMYD5, SORBS3,
SOS2, SRC, SRSF1, SS18L2, STAT6, STK25, SUPT6H, SUSD5, SVIL, SYN3, SYNE2, TAF4, TCERG1, TCF3, TCP10L3, TERF1, TEX10, TFAP4, TFF1, THRB, TIPRL, TMEM109, TMEM238L, TMSB15A, TNFRSF11A,
TRAF2, TRAK2, TRAV8-3, TRMT13, TRMT9B, TSG101, TSPY1, TTTY14, TUBA8, TUBGCP5, UBA1, UBA6, UBC, UBE2D1, UNC45A, URGCP, USP39, USP49, UTY, VIL1, WDR4, ZMYM2, ZMYM4, ZNF324, ZSWIM1

Gene set: OPN4 knockdown 96h MCF7
